CPC012 MCF7 24H-BRD-K64885524-10.0
Homo sapiens, Enrichr library LINCS L1000 Chem Pert

Set type: genes differentially expressed after treatment with a drug or compound
Resource: https://clue.io/

Up-regulated or higher (29):
CAPRIN1, RENBP, RAE1, ADH5, TBX10, CEP85, AMDHD2, PPFIBP2, TM4SF1, BIRC5, OGFOD1, MIA2, CHD5, PPIA, WNT7A, ATRAID, PPP1CA, REEP4, ARHGEF10, CROCCP3, USP14, ZWILCH, KDM4A, WSB2, MATCAP2,
AP2S1, NOX4, ARHGAP19, ZWINT

Down-regulated or lower (18):
- ABHD2 (abhydrolase domain containing 2, acylglycerol lipase)
- APOC4 (apolipoprotein C4)
- ASGR2 (asialoglycoprotein receptor 2)
- BAD (BCL2 associated agonist of cell death)
- CAPN9 (calpain 9)
- DSP (desmoplakin)
- GP2 (glycoprotein 2)
- GRN (granulin precursor)
- JMJD6 (jumonji domain containing 6, arginine demethylase and lysine hydroxylase)
- MRPS2 (mitochondrial ribosomal protein S2)
- NR2E3 (nuclear receptor subfamily 2 group E member 3)
- POP4 (POP4 ribonuclease P/MRP subunit)
- SATB1 (SATB homeobox 1)
- TGFBR2 (transforming growth factor beta receptor 2)
- TIMM17B (translocase of inner mitochondrial membrane 17B)
- ZNF839 (zinc finger protein 839)
- ZNHIT2 (zinc finger HIT-type containing 2)
- ZSCAN12 (zinc finger and SCAN domain containing 12)
